Gene set: LJP008 HEPG2 24H-entinostat-0.37
Species: Homo sapiens
Database: Enrichr library LINCS L1000 Chem Pert
Set type: genes differentially expressed after treatment with a drug or compound
Resource: https://clue.io/

Up-regulated or higher (51):
PFN2 STK10 CLEC2B IGF2BP3 GSTM3 MME CRISPLD2 MXRA5 DUSP6 COL1A2 MLLT11 DNM1 AKR1C3 SFRP4 COL3A1 AKAP12 GABARAPL1 UCHL1 F13A1 OPHN1 NPTX2 CD52 ATP9A DHRS3 KRT17
COL6A3 SCD5 PDP1 MLF1 RARRES1 AKR1C1 DAXX FADS3 ITGA6 COL1A1 SKAP2 ABCG1 CDKN1C PDK4 LRP10 PLAT RBP1 COL6A2 MTSS1 GALC NR2F1 TRIL ABCC5 HSPA6 PFKM
HOMER2

Down-regulated or lower (25):
- EFEMP1 (EGF-like fibulin extracellular matrix protein 1)
- C1QBP (complement C1q binding protein)
- DDX3Y (DEAD-box helicase 3 Y-linked)
- RBM34 (RNA binding motif protein 34)
- ADI1 (acireductone dioxygenase 1)
- LGALS3BP (galectin 3 binding protein)
- PLK1 (polo like kinase 1)
- PXMP2 (peroxisomal membrane protein 2)
- C2CD5 (C2 calcium dependent domain containing 5)
- SORBS2 (sorbin and SH3 domain containing 2)
- GPX1 (glutathione peroxidase 1)
- AKT1 (AKT serine/threonine kinase 1)
- CSNK1A1 (casein kinase 1 alpha 1)
- CLU (clusterin)
- ABCC6 (ATP binding cassette subfamily C member 6)
- HPGD (15-hydroxyprostaglandin dehydrogenase)
- C1orf116 (chromosome 1 open reading frame 116)
- CEACAM6 (CEA cell adhesion molecule 6)
- PLPP3 (phospholipid phosphatase 3)
- AKAP1 (A-kinase anchoring protein 1)
- PHACTR2 (phosphatase and actin regulator 2)
- CITED2 (Cbp/p300 interacting transactivator with ED-rich tail 2)
- RPL31 (ribosomal protein L31)
- CCNA2 (cyclin A2)
- ORM1 (orosomucoid 1)
